MCF7 QUERCETIN 10NM 24H
Homo sapiens, Enrichr library Sciplex Drug Perturbation Signatures 2025

Set type: genes differentially expressed after treatment with a drug or compound
Resource: https://jaspar.elixir.no/

Up-regulated or higher (496):
PCDH7, CTBP2, MAN1A2, MOK, WAC, MIDEAS, SPATS2, SLC25A25, APOD, HSP90B1, STAG2, LNX1, MTCL2, TEX2, LRPPRC, ODF2, CARM1, THRB, TPM1, PTMA, SMG1, ATXN1, POLR1A, CEP15, VCL,
MYO5C, FOXP1, ATP8B1, CENPK, ULK4, FNBP4, VPS45, MMAB, KDM4C, PAFAH1B1, ATP5MC2, HOMER2, CCAR1, SPRED2, TXNIP, PPP2R2C, DHX9, CDK19, ZHX2, MYO9B, RPL31, GABPB2, TRIM28, HACD3, CRTC1,
ITPR2, ELP2, ATP6V1C1, ROBO1, NUSAP1, ARHGAP21, MTSS1, ZSWIM5, ERRFI1, ATP6V1D, ZZEF1, TRPS1, DLC1, ATXN3, TJP2, ERBB3, ITSN2, STK24, CDC14A, TMEM120B, TFF3, ANO6, LMNA, BRMS1L, HS3ST3A1,
PRKCSH, ANKRD28, HLCS, LY6E, UBE2E2, TFRC, SLC39A9, GSN, SH3KBP1, RDX, ATP6V1G1, MFSD8, PSMD8, DIAPH1, MYO1D, ENSA, CXXC5, SEPTIN9, MINK1, ZMYND8, TRIM33, TMOD3, PRKAR1A, SETDB1, SERINC5,
SMIM44, UBN1, MAP4K3, TPD52, ATP1B3, TMF1, TTLL10, YLPM1, GLCCI1, TOPBP1, PA2G4, INPP4B, MLPH, KCTD20, CNNM2, YWHAZ, NCOA3, LEO1, SPPL3, GDNF, GAN, FERMT2, WDPCP, BRD4, EP400,
APPBP2, HMMR, ISOC1, SLC7A2, PDSS2, ZNF217, UACA, COPS9, ERBB4, RPLP0, RYBP, ETF1, NT5DC3, SLC9A7, SLMAP, CSNK1G2, MYO5A, RERE, RAD23B, MYO6, PARD6B, HIF1A, STXBP5, POGZ, FGF12,
TAF7, RPS6KA3, MLXIP, LRIF1, DIP2B, SPOPL, SOS1, PRAG1, CADM1, MAGT1, MAP4, RSU1, TCTA, BMP7, ACTN4, SPICE1, CGN, ABCA5, TMEM164, CCDC47, SNRNP25, SAE1, CAND1, ATXN7, CHD7,
PCED1B, SMAD3, ECPAS, TRIM37, EMP2, MAVS, WDFY3, KIF14, APP, IGFBP5, SRPK1, DIP2C, SSH2, MYO10, SEL1L, RAB10, ADGRL1, JAK1, COG4, HNRNPA1, TTPAL, PLEKHA5, UBE2I, TPD52L1, AFF4,
TUBD1, S100PBP, THSD4, MYO16, HECTD1, MBTD1, ZNF804B, ZNF609, EEIG1, ZSWIM6, CLEC16A, NFE2L2, KAZN, POLK, NECTIN2, WSB1, NBEAL1, IRF3, ROCK2, DENND4C, ATAD1, ALG8, KPNA4, SENP5, BCL2L1,
TPM4, CENPN, IARS1, KLF3, VCP, RPL4, SEPTIN7, BMPR2, ROCK1, RPL10A, KATNBL1, NARS2, PKM, MICALL1, SPTSSB, OXSR1, FAM133B, NEBL, STRN3, PHACTR2, GLG1, VMP1, AP1G1, CCDC125, RPS19,
MEIS2, PAWR, CTNNA1, TGFB2, MLEC, WDR20, SETBP1, NRIP1, FZR1, TAF1, UBE3C, MAP3K20, RHOA, SDC4, UBE2H, ASPH, ARID2, ZNF736, LRIG1, DCLK1, CUEDC1, OLA1, SEC63, TRIO, MTRFR,
H3-3B, CCDC85B, NHERF1, ITGB5, IFI6, ADSS2, UBE2B, NEDD9, HNRNPK, E2F3, PTTG1IP, SPIDR, RBM10, ELAPOR1, LURAP1L, RPLP1, CCZ1B, ANGEL1, OAZ1, SF3B1, RBM39, MLLT3, CTR9, COBL, GNA14,
NUMA1, RPL36, QPCTL, ABL1, EPS15, CREBBP, URI1, CTNND1, TAOK1, PMEPA1, GATA3, GOLGB1, CALM2, ETFA, EHMT1, TRIQK, MYH9, R3HDM2, PPP6C, SRSF4, SERPINA2, RSL24D1, NCAM2, USP48, NRF1,
DAG1, DNPEP, ABAT, SEPTIN6, HERC1, WWP2, LNPEP, IGF1R, MARK3, FNDC3A, ANLN, TRAF3, DSTN, MKI67, SPAG9, TNFAIP8, DLGAP3, GNPNAT1, NOTCH2, MARVELD2, METTL2A, RBPJ, AFF1, UBE2G1, RSRC1,
CAV1, RPL29, HNRNPUL1, R3HDM1, UBE4A, BASP1, SSBP3, METTL16, RNF223, FAF2, TUG1, RABGAP1, DPM1, SGPP1, SNX5, ATP1A4, MPP2, MAPKAPK2, JARID2, NUCKS1, TOP2A, SUMF1, FHIP1A, KTN1, FILIP1L,
HSPA9, VKORC1L1, POLR1D, ACTN1, RPS2, PKP4, NAP1L1, RHOD, GPR39, ATP6V0D1, LDLRAD4, GREB1, UBL3, DSPP, P4HA1, ZNF710, CELF1, RHOT1, KDM5B, UGDH, LOC102724023, CALM1, PPP3CA, RMND1, MPP7,
BAZ2A, ARL6IP1, PSMD1, SKA2, DGKH, ZFP36L1, FBXL20, EIF2AK3, EYA3, ARHGAP11B, RPS4X, SNX29, TUBA1B, PPP1R13B, TFF1, GNAI2, PHACTR4, SLC1A5, SQLE, PERP, NOS1AP, CAPZB, SPAST, AGAP1, WEE1,
IREB2, LRP6, NUMB, RPL11, SH3D19, PSMD6, TBK1, HMGN1, TAOK3, TPT1, SYT12, RAB14, GIPC1, AFDN, PDE8A, ARFGEF1, PRPF3, USP32, CD151, MED13, FOXK1, EIF4B, SIN3A, SH3YL1, PROC,
SHANK2, AURKA, NT5C2, PRR11, RNF10, HOMER1, RABEP2, DIAPH2, GULP1, SMIM14, THOC7, LONRF2, SH3BP5, PICALM, SLC38A1, COX4I1, CDK5RAP2, BRK1, TNRC18, ARFGEF2, SKIL, LDLR, MIPEP, SH3RF1, ARID5B,
KDM4B, STX18, BPTF, DENND4A, EIF4G1, MDK, DCAF4, GAPVD1, PGP, EZR, SMG6, TSPAN12, ARID1A, ABHD2, FTH1, CTDSP1, SARS2, HADHB, PSMB1, FAM20B, HRNR

Down-regulated or lower (498):
TCOF1 IRX5 BCL2 RBM12B AREG TRA2B MAP3K3 DSCAM TTC39C GOLGA1 LSM4 GPATCH8 OSTF1 MYO1E ECI1 SETD2 MUSK TP53 SIPA1L1 NUP214 HELZ EPHA6 GPR137C HIPK1 STC1
CCT3 BAZ1B KCNMA1 TULP4 ZNF260 RBBP8 ABI1 NQO1 ASCC3 RAB2A HSP90AB1 IGF2R NEMF MYOF GATAD2A CSE1L BCAP31 GNA12 NDUFC2 STK38 PLAA RMND5B SRPK2 NPC2 COA1
PI4KA USP25 INTS6 VTI1A NDUFS1 LRCH3 UVRAG NUBP2 KEAP1 ADAM10 INTS2 ZFHX3 UBE2L3 SOD2 XYLT1 CCSER1 HEATR1 DCDC2 SIPA1L3 PRPF38B TAF3 PSMC5 EPB41 HDHD3 NRCAM
GNPDA1 SLC6A14 CBX5 FRMD3 AGTPBP1 USP3 PMS2 MCCC2 ABCC5 HIBADH SPC24 ZMYM5 NFATC2 SCD ISG15 STIL RPL18 RPS27 THRAP3 CCDC93 SMURF1 TYW1B ATP6AP1 CALR CYRIB
TMEM59 NCOA5 YWHAB NCOA4 RPN1 PHLPP1 PIK3C2A SENP6 GAPDH CCDC7 PRDM2 TRAPPC9 RPL28 NASP CD81 KPNB1 RBBP4 NACC1 ZC3H14 DNMT1 RPLP2 COX6C SSR4 NUP210 TANC2
ARPC3 RERG POLR2L NOL7 SEMA3C RPS5 RNASE3 CAPZA1 SYTL2 RRBP1 HS6ST3 PRIM2 CGGBP1 ZCCHC10 SRGAP1 ARHGAP1 SLC39A11 RRP15 AKR1A1 COG5 MARCHF1 BAG3 EVPL DOP1B PACS2
RBL1 MALRD1 RBBP5 HSPH1 DYNLRB1 CASP8AP2 XRCC5 LIN52 MAP3K2 EIF3I PPIP5K2 UBE2O STT3B COG6 ULK2 RPL37 MACC1 VAC14 RAPGEF1 VGLL4 PLEC ELF3 CBR4 UBR5 KRT19
ATRX THOC2 ASH1L TBC1D5 RSF1 PLK2 RPS17 USP13 ST8SIA4 SRGAP2 P4HB BBIP1 POM121C ATAD2 UTP4 KLHDC10 RHOBTB3 PRPF40A STAU1 RGS6 SELENBP1 CHLSN PIGN EIF2S1 CLTC
HDAC2 RPL23 ZNF146 RHOC VEZF1 TMEM64 POLA1 S100A13 MAPK1IP1L NRBP1 USP12 G3BP1 PSME1 RPRD2 BCAS4 ZNF638 PHB2 TMEM44 KRT18 SLC3A2 HCFC1 SLC25A1 SF3B2 EPB41L2 RAD23A
AREL1 PARP16 NFE2L1 RAB6A UBC SCUBE2 ITFG1 CUX1 MSH2 HIP1 LRRC75A WWOX SLC35D1 CEP128 OSBPL9 PDE6D LARS1 EPS15L1 SGCG LEPROT RAD54B PRLR IPO7 MROH1 TOM1L2
SOX4 PPM1G HYOU1 NR2F2 ZNF718 POLDIP3 DNM2 VPS72 GDE1 MYDGF IMMP2L PTEN ABTB2 NPEPPS RAD51B RBM14-RBM4 LLGL2 MGST1 GPHN TM2D1 GID8 PDK3 RNF213 NCKAP5 KYNU
LAMTOR4 HDGFL3 TRAM1 RNF130 ZNF37A MACF1 PTPDC1 BLTP3B PAICS RORA TBC1D32 SLC39A1 MDH2 EIF5B EPN2 CAPRIN1 ALKBH1 ZC3H13 MIB1 RPSA MICU1 REXO2 KHDRBS1 CALCR FLNA
AP3B1 WAPL ZBTB1 RPL23A WASHC5 STARD13 CERS6 HELZ2 N4BP2L2 FLOT2 ANKUB1 YWHAE FTO ESR1 UBB VSIG10 MON2 DYNC2H1 FCHO2 NCOR1 GRHL2 RPL30 RPL35 CTNNA3 AKAP9
NMD3 BMPR1A TMTC2 AGO3 TPR NOTCH3 SYNE2 FKBP15 NINL RPN2 AFTPH AP2A1 KIAA0319L ENAH BRIP1 RNF216 PHC3 ACTR3C ELOVL1 NPNT ESYT1 EEF1A2 PLOD2 EIF4E ICA1
ATP6V0E1 RBM15 RNASE1 MACROD2 TBC1D9 DDX24 SLC12A9 ALCAM BCAS3 LRPAP1 RCOR3 ENO1 PREX1 SCYL2 MDN1 EIF2AK2 AK1 CHD8 CC2D1A TMCC1 ZNF124 HNRNPF CHD9 ZCCHC7 NPAS3
EIF6 RTF2 QKI PBX1 BLVRA GNAS LARP4B MMGT1 SLC35D4 UBR2 NDUFA2 MYL6 SERBP1 NOP58 UBTF ACYP2 REV3L EIF4A3 IRX3 MRPL13 OXR1 RABGAP1L SLC39A6 KRT8 TRIP11
UQCRC1 GON4L PCGF6 NECAB1 HSP90AA1 EPB41L5 CORO1B OIP5 MAGI3 ATOSA ANKS1B NHSL3 CD24 MTA1 GOLGA2 JPT1 DTNBP1 WASHC4 LATS1 FASN FBXW7 SMC4 SRSF11 NHP2 AFG2A
LRRC8A CBX1 RBL2 MYBL1 PRKCE COX7C BICRAL VPS13B LPP ATF5 IPO5 CLIC4 AGR2 DDX6 ZNF75D RNFT1 EXOC6B EXOC4 NOP53 SHLD2 PARD3B TMED10 ITPRID2 MZT2B DST
XPR1 EEF2 ANKRD17 ABCC1 VAV3 WIPF1 MDM2 POTEF INIP TCF12 PHPT1 PLXNA4 SIL1 POU2F1 SLC44A2 HS6ST1 ADIPOR2 EIF3A PDE7A FRYL ATP5MF RPS21 KIF13A PIP4K2A HUWE1
JUND DPY19L4 TMEM135 CA8 SLC24A3 PRKAR1B DTD1 ARHGEF12 FOXJ3 AOPEP SEC61A1 GOLGA4 KIAA1328 LTAP1 PKP2 PATJ GNGT1 IQGAP1 RPL8 CHD1 FGF13 KAT6B TANC1
